Set: LJP007 MCF7 24H-KIN001-270-1.11
Species: Homo sapiens
Database: Enrichr library LINCS L1000 Chem Pert
Set type: genes differentially expressed after treatment with a drug or compound
Resource: https://clue.io/

Up-regulated or higher (32):
AKAP13, ALDOA, CDK2AP1, COL9A3, CRISP3, DSG2, EPS8, F2RL1, GRB10, IGHM, IL6ST, KDM5D, KIF5C, KLF9, NOTCH1, PDIA3, PLPP3, PNP, PPIB, PTX3, RPS4Y1, SCARB1, SLC26A2, TCIM, TFAP2A,
TFPI, TMEM47, TRBC1, TRIM2, TSPAN3, TTC3, ZIC1

Down-regulated or lower (41):
ADAMDEC1, ADM, AKR1B10, DIPK1A, DMTF1, EDNRA, EPHA3, FBXL12, GALC, GALNT3, GAS6, GBP1, GJA1, GPX3, IFIT1, IGFBP2, JCHAIN, KDM3A, KLK5, KYNU, LGALS4, MATN2, MKNK1, MT1F, PDE4B,
PFKFB3, POLG2, RGCC, RGS13, RGS5, RRM2, RUBCNL, SEMA3C, SHC1, SUB1, TBX2, TFF1, TM9SF3, WT1, XIST, ZBED2
